# Hippocampal Neocortex 17 Mesial GSE134697 1

Organism: Homo sapiens
Source: Enrichr library RNAseq Automatic GEO Signatures Human
Set type: genes differentially expressed between conditions of a GEO RNA-seq study

Up-regulated or higher (250):
LRRC56, AC006509.7, CACNG4, SAMD3, FBXL21P, KIRREL2, SHISAL1, SGCA, PUS10, ZNF75A, TAS2R14, CNTNAP3B, MT-ND5, RAB3B, NSUN6, SRSF11, GNB4, AGBL1, SEMA3D, RP11-111F5.5, WDR74, KLF10, SAMD5, NKAIN3, MT-ND4,
PNPLA3, LUC7L3, STAC3, MT-CYB, C8orf34, FGF11, ZFP28, IFI44, PRIM2, TTC14, MMD2, MPEG1, CCDC14, USP6, RP5-994D16.11, SACK1A, NTNG2, ADCY7, RP11-206L10.8, RASAL1, LILRB2, MEIS3, CASP10, CCNYL1, PITPNB,
MCUB, FOXJ2, SFMBT2, CRELD2, LRRC17, MRPL42, RP11-554D14.2, APELA, KLK7, ZNF354B, C17orf67, NMNAT1, PCBP3, SOX11, TMEFF2, SYT15, HEMGN, DPYD, GAS2L3, TEX56P, PLCB2, AC011330.5, CCDC148, CPNE7, LUZP2,
FANCD2, PGAP1, ACYP1, GALR1, MARCKS, HIVEP3, ATP2C2, COMMD3, NOX5, SREBF2, MEMO1, FGF7, SEC61A2, PCDH17, KIF12, DNAH14, RAB27B, RNF152, OSBPL10, TMEM8B, CTD-2623N2.3, EPHA5, TM4SF1, CEP83, PTGER3,
HS3ST2, UQCC6, CLEC3B, HMGCS1, ZNF717, ANKRD18DP, HERC2P2, CHRM5, CD48, SEMA4A, CEP290, THAP6, GPR78, WSB1, CAPS2, SERAC1, LGR6, ZC3H12D, PCDH15, LRRC7, BACE2, GABRA5, SPRED3, SDK2, FILIP1,
CTD-2026D20.3, ZNF833P, C9orf40, FLVCR1, ZNF624, PEX6, RP11-451O13.1, TMEM200A, SKP2, AC005086.3, DNM1P47, NRSN1, GVQW1, POLE4, PLCG2, SGSM3, PLXND1, R3HDM2, CTSV, EIF2D, ANKRD50, KLHL31, ZNF209P, RPLP0P2, PPEF2,
ARPP19, RASL10A, SLAMF7, ALPK3, SOCS2, CH17-258A22.4, ANKRD45, SPIN4, MAST2, PTPN22, TLL1, NUDT15, NAV3, RPSAP14, ENG, ANKRD36B, SHANK1, XKR4, GPR160, ZNF706, GUSBP1, HEY2, ZNF529, ZNF675, CPLX3,
RANBP17, TYRP1, UCP2, EGFEM1P, DMTF1, KATNBL1, AC002429.5, STAB1, RP11-488L18.4, LRRC46, ZRANB2, HTR2C, SLC1A6, ARFGEF3, TNFRSF19, GGNBP1, DACT3, PLLP, SAMD13, HES4, TENM1, GABRQ, SUCNR1, CRYZL1, MT-ND6,
LRP1B, PLA2G4A, ANKRD6, C8orf44, ADCY5, CTB-159G17.4, BDNF, TJP3, NR2F2, DLL3, BEND3P1, KL, RFC3, CD36, SYTL2, SYT6, FLRT1, AC074141.3, XX-CR54.1, SSBP2, DTWD1, SRD5A1, FOXO6, INMT, TTC6,
MMD, RASGEF1B, KDM4C, NOL4L, NR4A3, MALL, ARL10, RP11-453E17.3, OASL, ANTXR1, KCNK2, NR4A2, ZMAT1, RP11-554D14.4, RAPGEF4, GNRHR, GOLGA8N, SLC44A5, KCTD4, GAL3ST4, PRPH2, LPAR6, NPHS1, ZFP69, TMSB15B

Down-regulated or lower (250):
ABHD3 AC004556.1 AC008268.2 AC009022.1 AC009133.23 ACAN ACSL5 ADH1B ADPRHL1 AGFG2 AGT ALDH1L1 ALDH3A2 ALKBH4 ALOX15B ANK1 ANKRD62P1 APCDD1 APOL2 APOL3 AQP9 AR ARHGAP31 ARHGAP39 ARHGAP42
ARID5A ASB2 ATOH8 ATP10A AVPI1 AZGP1 BAG3 BBOX1 BCAR3 BCL6 BCL6B BMP7 BMS1 BSG C1RL CARTPT CBLN2 CCND3 CD99P1 CDA CDKN2C CHGA CHST7 CIMAP3 CITED2
CLEC5A CNN2P2 CNTFR CRHR2 CRISPLD2 CTDSPL CTXN3 CYP4B1 CYP4F11 DECR1 DHRS11 DHRS3 DHRSX DMRT3 DNAI3 DNALI1 DNASE2 DPEP3 DPY19L3 ECHDC3 EEF2K EGFR EMILIN3 EPN3 ERRFI1
FAM3C2P FBXO21 FBXO40 FGFRL1 FKBP5 FLT3 FOXO3 FRAT2 GADD45B GDF10 GNA14 GNG5 GOLGA8O GPAM GPR161 GPR55 H1-3 H3C1 HAPLN4 HLA-DQA2 HNRNPA1P11 HS3ST3A1 HSFY2 HSPB1 HTRA1
HVCN1 IER5 IFNGR1 IL17RB IL1R1 IL1R2 IL20RA IL4R INHBB IRAK3 ITPRIPL1 KBTBD11-OT1 KCNA1 KCNA2 KCNS1 KLF15 LAP3 LHFPL6 LPIN1 LPL LRP4 LRRC32 LRRC8A LTF LUZP1
MAP3K6 MAPK4 METTL21C MFSD2A MID1 MKNK2 MMP9 MPP1 MT1G MT1M MT1X MTCL1 NAGPA NAGS NEDD9 NEFH NGEF NIPAL2 NKX3-1 NOS2 NOTCH2 NR3C2 NT5C1A NWD1 ONECUT2
OSMR P2RY14 PAPSS2 PCDHB10 PEBP4 PEX14 PHKA1 PHKG1 PIM1 PLA2G5 PLCD1 PLIN2 PLPP3 PLTP PNMA6B PON2 POU2AF3 PPP1R3D PPP1R3G PRX PRXL2A PTGDR2 PTX3 PVALB RARA
RASD1 RHBDL3 RIDA RNASE2 ROS1 RP11-146B14.1 RP11-435I10.4 RP11-512M8.5 RP11-80H5.5 RP4-583P15.14 RPGR RPS4Y1 RXRA S100A12 SCN1A SCN1B SDC4 SEC14L1 SEC14L2 SERPINE1 SHD SHISA6 SLC14A1 SLC18B1 SLC1A3
SLC38A3 SLC39A12 SLC39A14 SLC52A3 SLC6A11 SLCO4A1 SMIM3 SMOX SPARCL1 SPON1 SRARP STAT4 SUSD5 SYT2 TBC1D4 TCTN3 TFCP2L1 TGFB2 TGM2 TIAM2 TIMP3 TLCD1 TMEM100 TMEM132C TMEM204
TMSB4Y TMT1A TMT1B TNFRSF11B TNNT2 TP53BP2 TRIP6 TSC22D3 TUBA8 UBXN10 USP9YP28 UTY VAMP1 VAV3 VSIG4 VSIR WFDC2 WFS1 ZBED1 ZBTB16 ZFY ZFYVE21 ZNF219 ZNF787 ZNRF3

Study: GSE134697
